NOTCH1 INHIBITION human GSE6495 sample 88
Homo sapiens, Enrichr library Gene Perturbations from GEO

Study: GSE6495
Set type: genes differentially expressed after knockdown, knockout, mutation or overexpression of the named gene
Resource: http://www.ncbi.nlm.nih.gov/geo/

Up-regulated or higher (404):
AARS1, ACADM, ACAT2, ACTB, ACTG1, ACTR3, ACYP1, ADA, ADD3, AKR1B1, ALDOA, ANP32B, ANP32E, ARHGAP15, ARHGAP45, ARHGDIB, ARL6IP1, ARPC3, ASF1A, ASF1B, ASS1, ATF4, ATF5, ATP5F1A, ATP5F1B,
ATP5F1C, ATP5MC3, ATP5MF, ATP5MG, ATP5PB, ATP5PD, ATP5PF, B2M, BCL11B, BEX3, BLM, BNIP3, BTBD1, BTF3, BUB3, C12orf75, C2CD5, CALM2, CAP1, CASC3, CBX1, CBX3, CCDC167, CCNA2, CCND3,
CCNG1, CCNI, CCT8, CD99, CDCA7L, CDK1, CDKN1B, CDKN2C, CDKN3, CDT1, CENPK, CENPM, CENPW, CFAP20, CFL1, CHCHD2, CIAO2B, CKAP2L, CKS1B, CMC2, COLCA1, CORO1A, COX6B1, COX6C, COX7A2L,
COX7C, COX8A, CPSF3, CSNK2B, CTCF, CXCR4, CYFIP2, DBF4, DBI, DCK, DCPH1, DCTN3, DDIT4, DDX1, DECR1, DEK, DHX15, DNAJB1, DNMT1, DPM1, DPYSL2, DYNC1I2, DYNLL1, DYNLT1, ECH1,
EDEM1, EEF1A1, EEF1A1P9, EEF1G, EIF1, EIF3F, EIF3H, EIF3L, EIF4H, ELOC, ELOVL4, ENO1, ENO2, ERH, EZH2, FAM162A, FAM221A, FAT1, FBXO5, FDFT1, FKBP5, FTH1, FTH1P5, GAB2, GABARAP,
GABARAPL2, GAPDH, GDI2, GINS1, GLO1, GLRX, GMNN, GNA13, GNA15, GNAS, GNG5, GOLGA7, GOLPH3, GPI, GRK3, GSTO1, GTF2IP1, H1-0, H2AX, H2AZ1, H2AZ2, H3-3B, H3P6, HADH, HAUS1,
HDAC1, HEBP2, HHIP-AS1, HIF1A, HIGD1A, HINT1, HJURP, HLTF, HMGB1, HMGB2, HMGN1, HMGN2, HNRNPA0, HNRNPA1, HNRNPA1P10, HNRNPA2B1, HNRNPC, HNRNPDL, HNRNPF, HNRNPK, HNRNPR, HSP90AA1, HUWE1, IDH2, IGFBP2,
IMPA1, INSIG1, IRF2BPL, ITGB3BP, ITK, ITM2A, KHDRBS1, KIF15, KIF5B, KPNA2, LAMP3, LAMTOR5, LASP1, LBR, LCK, LCP1, LDHA, LDHB, LEF1, LGMN, LOC100506844, LOC728825, MAGED1, MAPRE1, MCM3,
MCM7, MDH1, MEA1, MELK, MFAP4, MGME1, MIR1244-3, MLLT11, MMADHC, MND1, MRFAP1, MRPL18, MRPS21, MSN, MT-CO1, MT1H, MT1HL1, MT1X, MT2A, MTCH1, MTHFD1, MTHFD2, MTPN, MYBL2, MYL12B,
MYL4, MYL6, NACA, NAP1L1, NBPF10, NBPF9, NCAPD2, NCAPD3, NCAPG, NCOA4, NDC80, NDUFA12, NDUFA3, NDUFAB1, NDUFB3, NDUFB4, NDUFS6, NEDD1, NEIL3, NEK7, NIPSNAP2, NONO, NOP10, NREP, NRN1,
NRROS, NUP37, NUSAP1, OAZ1, OST4, PAIP2, PBK, PCBP1, PCLAF, PCNA, PET100, PFN1, PGAM1, PGK1, PJA2, PKM, POLR2G, PPIA, PPP1CC, PRC1, PSMA1, PSMA6, PSMB1, PSMB3, PSMC1,
PSMC2, PSMD14, PSMG2, PTGES3, PTP4A2, PTPRK, PTTG1, RAB5IF, RAB6C, RAC2, RACK1, RAD21, RAD51AP1, RAG1, RASGRP1, RBBP8, RBCK1, RBMX, RBX1, RCC2, RETREG1, RFC4, RHOA, RHOH, RNASEH2A,
RPL15, RPL18, RPL18AP3, RPL28, RPL4, RPL6, RPLP2, RPS14P3, RPS16, RPS2, RPS21, RPS3, RPS7, RRM1, RRM2, RTRAF, RUMY4, SAC3D1, SAP18, SASH3, SATB1, SDCBP, SEM1, SEPTIN6, SET,
SETD1B, SF3B1, SKA2, SLBP, SLC12A7, SLC25A5, SLC25A6, SLC38A2, SMIM26, SNHG1, SNHG6, SNRPB, SNRPD3, SNRPG, SNURF, SOX4, SRP14, SRP9, SSBP2, STAG2, STAU1, STRA13, SUB1, SUMO2, TBCA,
TCP1, TFDP2, THEMIS, TIMP2, TMEM123, TMSB10, TMSB15A, TMSB4X, TOP2A, TOP2B, TOX, TPRKB, TPT1, TPX2, TRBC1, TRIB3, TRMT112, TRMT5, TUBA1A, TUBA1B, TUBA1C, TUBB, TUBB3, TUBB4B, TUBG1,
TYMS, UBB, UBC, UBE2A, UBE2C, UBE2E3, UBE2S, UBE2T, UBL5, UBR7, UCP2, UHRF1, UQCRB, UQCRC2, UQCRFS1, USP1, VAT1, VDAC2, VDAC3, VIM, VRK1, WDR82, WTAP, XRCC5, YBX1,
YTHDF1, YWHAQ, YWHAZ, ZWINT

Down-regulated or lower (196):
RPL14, ANKRD36B, RPL27A, RPL39, HNRNPA3, SLC1A4, YBX3, PDIA6, HLA-A, CMBL, RPL26, EIF3E, MT-ATP6, PTPRO, TMBIM6, PDIA4, RPS19, MYB, FAU, RPN1, LOC100131993, ITGAE, SPNS3, LOC100272216, DCAF6,
ZAP70, RASEF, CHST2, CCR9, CCDC152, TMEM147, TXNDC5, RPL9, RPL22, RPSA, PLIN3, SDF2L1, BCAP31, CD47, EPB41L4A-AS1, NOMO2, TMEM258, RPL11, LUC7L3, RPL21, LOC100132741, CALR, CHI3L2, PPIB, CD82,
RPL24, IFI27L1, CDK5RAP3, MZB1, RPL8, HES4, SSR4, ICAM2, EIF3G, EIF4A1, GALNT6, MT-ND2, RCBTB2, NPM1, RPL23A, PKD1P1, DNAJB11, CD3G, ZDHHC20, RPS15A, RPS29, RPS5, TMEM50A, RPLP0, HYOU1,
PPT1, PILRB, EEF2, CD3D, RPS15, DDX39A, RPL32, NSMCE1, MT-ND3, SELENOS, EIF3CL, PDIA3, MTDH, LINC00342, FTL, RPL13A, RPL19, SELENOK, MT-ND6, QNG1, CCAR1, NPIPB5, DTX1, RPS23, EBPL,
P2RY8, OVOS2P, ERP29, EEF1B2, SPCS1, MYDGF, MANF, PTMAP5, NME1-NME2, OSTC, TARBP1, RPS9, RPS27A, SNHG8, NME1, RPL35, CTSG, LGALS3BP, RPS25, RPS17, TRBC2, HNRNPH1, RPL38, ITM2B, WASH3P,
HSPA5, ANKRD20A9P, MT-CO3, RPL13, P4HB, RPF2, IRX3, GTF2H2B, PNPT1, RPLP0P6, IMP4, RPS20, VANGL1, NOP56, IARS1, SUZ12P1, EVL, NACA4P, BCHE, PSAP, DDOST, MT-ND4, PLAC8, RPL30, SYTL1,
LOC100507625, CTSH, HACD3, HLA-C, PRDX4, RPS12, NPIPA1, SNHG15, RPL27, RPS18, MT-CO2, RPL12, LARS1, HES1, CD3E, MIF, RHOU, H4C3, P2RX5, MLEC, NUCB2, RPN2, MRPL36, RPL13AP6, SERINC5,
TAF1D, NOP58, CANX, RPS27, MYC, GTF3A, TMA7, GUSBP3, RPL37A, PIGP, RPL22L1, RPS8, HSP90B1, ICAM3, CKLF, RPL10A, LOC399491, NOP53, STAT5A, LZTFL1, SLC3A2
